Gene set: LJP006 SKBR3 3H-AZD-5438-10
Species: Homo sapiens
Database: Enrichr library LINCS L1000 Chem Pert
Set type: genes differentially expressed after treatment with a drug or compound
Resource: https://clue.io/

Up-regulated or higher (48):
- ABHD2 (abhydrolase domain containing 2, acylglycerol lipase)
- ALDH1A3 (aldehyde dehydrogenase 1 family member A3)
- APOD (apolipoprotein D)
- BPHL (biphenyl hydrolase like)
- CD47 (CD47 molecule)
- CFB (complement factor B)
- COL5A2 (collagen type V alpha 2 chain)
- EIF5A (eukaryotic translation initiation factor 5A)
- FAM114A1 (family with sequence similarity 114 member A1)
- FOSB (FosB proto-oncogene, AP-1 transcription factor subunit)
- GDE1 (glycerophosphodiester phosphodiesterase 1)
- IFI6 (interferon alpha inducible protein 6)
- IFITM2 (interferon induced transmembrane protein 2)
- IFITM3 (interferon induced transmembrane protein 3)
- IGFBP2 (insulin like growth factor binding protein 2)
- IL7R (interleukin 7 receptor)
- LYN (LYN proto-oncogene, Src family tyrosine kinase)
- MAGEA3 (MAGE family member A3)
- MXRA5 (matrix remodeling associated 5)
- MYO6 (myosin VI)
- NTS (neurotensin)
- OSBPL10 (oxysterol binding protein like 10)
- PAPSS2 (3'-phosphoadenosine 5'-phosphosulfate synthase 2)
- PFKM (phosphofructokinase, muscle)
- PICALM (phosphatidylinositol binding clathrin assembly protein)
- PLAT (plasminogen activator, tissue type)
- PLPP2 (phospholipid phosphatase 2)
- PRAME (PRAME nuclear receptor transcriptional regulator)
- PRDX2 (peroxiredoxin 2)
- PRKAR2B (protein kinase cAMP-dependent type II regulatory subunit beta)
- PSMB9 (proteasome 20S subunit beta 9)
- PSPH (phosphoserine phosphatase)
- PXDN (peroxidasin)
- RAMP1 (receptor activity modifying protein 1)
- ROGDI (rogdi atypical leucine zipper)
- SERPINE2 (serpin family E member 2)
- SLC39A8 (solute carrier family 39 member 8)
- SPON2 (spondin 2)
- SRRM2 (serine/arginine repetitive matrix 2)
- SULF1 (sulfatase 1)
- TMEM14B (transmembrane protein 14B)
- TMEM158 (transmembrane protein 158)
- TRAF5 (TNF receptor associated factor 5)
- TST (thiosulfate sulfurtransferase)
- TUBB2A (tubulin beta 2A class IIa)
- VIM (vimentin)
- WASHC4 (WASH complex subunit 4)
- XIST (X inactive specific transcript)

Down-regulated or lower (77):
KDM5D RHOB CDKN1B NXT1 ID2 INSIG1 CEBPB SRGN HERPUD1 RPP38 TBX3 TLR4 CADM1 ATP6V0E1 AURKA DNAJB1 TBP ETS2 SLC38A2 RPL37A IGKC HSPA6 DDIT4 NEDD9 JCHAIN
DDX3Y BAMBI DHRS2 TIPARP HILPDA IER5 NEFM ID1 SUV39H1 MAT2A CCNF EIF1AY MCL1 MAFF S100P ZFP36L2 CDC42EP4 EIF5 NFKBIA ID4 F2RL1 FASTKD5 NFIL3 TXLNA RPL38
PFKFB3 NET1 BASP1 RPS11 SIK1 RPS4Y1 PROM1 MYC IGL TUBA4A KRT23 NUP62 HES1 IER3 XBP1 ADM RPL27A GATA2 MARCKSL1 ID3 LIPG SOX9 TOB1 KHDC4 SLPI
DBF4 ZNF22
